# BRD-K23217072_-666_HEPG2_6.0_h_10.0_um

Organism: Homo sapiens
Source: Harmonizome dataset LINCS L1000 CMAP Signatures of Differentially Expressed Genes for Small Molecules
Set type: small molecule perturbation
Association: gene-small molecule associations by differential expression of gene following small molecule perturbation
Measurement: gene expression by L1000 assay

Increased expression (87):
- 1060P11.3
- ANXA3 (annexin A3)
- AREG (amphiregulin)
- ATF3 (activating transcription factor 3)
- AZGP1 (alpha-2-glycoprotein 1, zinc-binding)
- BMP2 (bone morphogenetic protein 2)
- CAVIN1 (caveolae associated protein 1)
- CCN2 (cellular communication network factor 2)
- CD24 (CD24 molecule)
- CD9 (CD9 molecule)
- CHIC2 (cysteine rich hydrophobic domain 2)
- CHMP4A (charged multivesicular body protein 4A)
- CITED2 (Cbp/p300 interacting transactivator with ED-rich tail 2)
- CLIC4 (CLIC family member 4)
- COTL1 (coactosin like F-actin binding protein 1)
- CPE (carboxypeptidase E)
- CSNK1A1 (casein kinase 1 alpha 1)
- CYP4B1 (cytochrome P450 family 4 subfamily B member 1)
- DUSP5 (dual specificity phosphatase 5)
- DUSP6 (dual specificity phosphatase 6)
- E2F5 (E2F transcription factor 5)
- EGR1 (early growth response 1)
- EIF5A (eukaryotic translation initiation factor 5A)
- ETS2 (ETS proto-oncogene 2, transcription factor)
- EZR (ezrin)
- F11R (F11 receptor)
- F2RL1 (F2R like trypsin receptor 1)
- FHL2 (four and a half LIM domains 2)
- FOSB (FosB proto-oncogene, AP-1 transcription factor subunit)
- FOSL1 (FOS like 1, AP-1 transcription factor subunit)
- FOSL2 (FOS like 2, AP-1 transcription factor subunit)
- FOXG1 (forkhead box G1)
- G0S2 (G0/G1 switch 2)
- GAB2 (GRB2 associated binding protein 2)
- GAL (galanin and GMAP prepropeptide)
- GEM (GTP binding protein overexpressed in skeletal muscle)
- GPM6B (glycoprotein M6B)
- H2AC6 (H2A clustered histone 6)
- H2BC4 (H2B clustered histone 4)
- HES1 (hes family bHLH transcription factor 1)
- ICAM1 (intercellular adhesion molecule 1)
- ID1 (inhibitor of DNA binding 1)
- IER3 (immediate early response 3)
- JAG1 (jagged canonical Notch ligand 1)
- KCNK3 (potassium two pore domain channel subfamily K member 3)
- KLF6 (KLF transcription factor 6)
- KLHL24 (kelch like family member 24)
- MAFF (MAF bZIP transcription factor F)
- MAN2A1 (mannosidase alpha class 2A member 1)
- MAP1B (microtubule associated protein 1B)
- MAP7 (microtubule associated protein 7)
- MCAM (melanoma cell adhesion molecule)
- MYC (MYC proto-oncogene, bHLH transcription factor)
- MYL9 (myosin light chain 9)
- NAV2 (neuron navigator 2)
- NPC1 (NPC intracellular cholesterol transporter 1)
- NR4A1 (nuclear receptor subfamily 4 group A member 1)
- PAWR (pro-apoptotic WT1 regulator)
- PHLDA1 (pleckstrin homology like domain family A member 1)
- PPOX (protoporphyrinogen oxidase)
- PVALB (parvalbumin)
- RAPGEF5 (Rap guanine nucleotide exchange factor 5)
- RBPMS (RNA binding protein, mRNA processing factor)
- RGCC (regulator of cell cycle)
- RGS5 (regulator of G protein signaling 5)
- RND3 (Rho family GTPase 3)
- RNF167 (ring finger protein 167)
- SCG5 (secretogranin V)
- SDC4 (syndecan 4)
- SERPINE1 (serpin family E member 1)
- SGK1 (serum/glucocorticoid regulated kinase 1)
- SIK1 (salt inducible kinase 1)
- SLC2A3 (solute carrier family 2 member 3)
- SNX7 (sorting nexin 7)
- SOX9 (SRY-box transcription factor 9)
- SPRY4 (sprouty RTK signaling antagonist 4)
- SQSTM1 (sequestosome 1)
- STK38L (serine/threonine kinase 38 like)
- STX1A (syntaxin 1A)
- TACSTD2 (tumor associated calcium signal transducer 2)
- TCF4 (transcription factor 4)
- TRIB1 (tribbles pseudokinase 1)
- TSC22D1 (TSC22 domain family member 1)
- TUBA1A (tubulin alpha 1a)
- UPP1 (uridine phosphorylase 1)
- WIPI1 (WD repeat domain, phosphoinositide interacting 1)
- ZFP36 (ZFP36 zinc finger CCCH-type)

Decreased expression (49):
- LONP2 (lon peptidase 2, peroxisomal)
- VCAN (versican)
- IL17RB (interleukin 17 receptor B)
- PIK3R1 (phosphoinositide-3-kinase regulatory subunit 1)
- SHQ1 (SHQ1, H/ACA ribonucleoprotein assembly factor)
- PRP4K (pre-mRNA processing factor kinase PRP4K)
- TLR4 (toll like receptor 4)
- USP34 (ubiquitin specific peptidase 34)
- BLM (BLM RecQ like helicase)
- KHDC4 (KH domain containing 4, pre-mRNA splicing factor)
- PTTG1 (PTTG1 regulator of sister chromatid separation, securin)
- BIRC5 (baculoviral IAP repeat containing 5)
- N4BP2L2 (NEDD4 binding protein 2 like 2)
- RIPOR2 (RHO family interacting cell polarization regulator 2)
- FANCI (FA complementation group I)
- GPER1 (G protein-coupled estrogen receptor 1)
- CDKN3 (cyclin dependent kinase inhibitor 3)
- F5 (coagulation factor V)
- INPP4B (inositol polyphosphate-4-phosphatase type II B)
- TPX2 (TPX2 microtubule nucleation factor)
- METTL3 (methyltransferase 3, N6-adenosine-methyltransferase complex catalytic subunit)
- DCN (decorin)
- SLF2 (SMC5/6 complex localization factor 2)
- CHL1 (cell adhesion molecule L1 like)
- POLE2 (DNA polymerase epsilon 2, accessory subunit)
- GALNT3 (polypeptide N-acetylgalactosaminyltransferase 3)
- EIF2AK2 (eukaryotic translation initiation factor 2 alpha kinase 2)
- FASTKD5 (FASTK mitochondrial RNA regulator 5)
- ZIC1 (Zic family zinc finger 1)
- MSH6 (mutS homolog 6)
- HSPA1A (heat shock protein family A (Hsp70) member 1A)
- PIP4K2B (phosphatidylinositol-5-phosphate 4-kinase type 2 beta)
- SKP2 (S-phase kinase associated protein 2)
- RPA2 (replication protein A2)
- IFI44 (interferon induced protein 44)
- CLIC5 (CLIC family member 5)
- MAGED1 (MAGE family member D1)
- EZH2 (enhancer of zeste 2 polycomb repressive complex 2 subunit)
- KCTD12 (potassium channel tetramerization domain containing 12)
- TCN1 (transcobalamin 1)
- GTSE1 (G2 and S-phase expressed 1)
- KIF20A (kinesin family member 20A)
- HOXC6 (homeobox C6)
- ALCAM (activated leukocyte cell adhesion molecule)
- PLPPR1 (phospholipid phosphatase related 1)
- CCNF (cyclin F)
- RXRA (retinoid X receptor alpha)
- CPVL (carboxypeptidase vitellogenic like)
- C1S (complement C1s)
